# CA-23-CC52_0.01uM

Organism: Homo sapiens
Source: Harmonizome dataset NIBR DRUG-seq U2OS MoA Box Gene Expression Profiles
Set type: drug perturbation
Association: gene-drug perturbation associations by differential expression of gene following drug perturbation
Measurement: gene expression by RNA-seq

Dose=0.01uM, Gsk417651A, TRPC6 Antagonists;TRPC3 Antagonists targeting TRPC3, TRPC6 (Novartis, 1096735)

Increased expression (4):
AK5, RPL37, MYL12B, LSM7

Decreased expression (2):
RCCD1, GALNT14

Link: https://pubchem.ncbi.nlm.nih.gov/compound/1096735
